Down-regulated Proteins In The Striatum Of R6/2 Vs WT PXD008099
Mus musculus, Enrichr library HDSigDB Mouse 2021

Set type: gene signatures collected for Huntington's disease research
Resource: https://www.hdinhd.org/

Genes (230):
Ephb6, Phyhip, Pde2a, Cbr3, Bod1, Mctp1, Inf2, Ptms, Scn4b, Fbxl16, Ppp1r2, Ttpal, Cap1, Dgkb, Osbp2, Crip2, Arhgef2, Pitpnm2, Lzts3, Actr3b, Aldh1a7, Camk2a, Srr, Gpd1, Stard10,
Chat, Rgs9, Ccm2, Chmp1a, Cmtm4, Hmgcs1, Rcn1, Crym, Xpo4, Pcp4l1, Gprin3, Necab1, Dlgap2, Nrgn, Vcam1, Dglucy, Tmem132a, Me2, Ptpn5, Map3k5, C2cd2l, Pde4a, Mbp, Psd, Slc4a4,
Rph3a, Ddc, Trim9, Dlgap3, Cit, Rgs20, Prkcb, Sorcs2, Rps6ka2, Kyat3, Pdyn, Gnal, Jcad, Prkcd, Txndc9, Smap2, Rraga, Hsp90b1, Ankrd63, Itpka, Raly, Homer1, Strip2, Vamp4, Mink1,
Ppp1r9a, Cpne5, Mcee, Itpr1, Shank3, Ccdc136, Rasgrp1, Grik2, Crtc1, Actn2, Acy1, Bag5, Dab2ip, Sh2d5, Fdps, Anks1b, Camkk2, Apoe, Rap1gap, Impdh1, Wipf3, Arpp21, Lrrtm4, Gpt, Sema4a,
Tacc1, Efhd2, Rab15, Diaph2, Camk4, Arpp19, Brinp1, Lrrtm2, Nexn, Penk, Scrn3, Kcnj4, Syt6, Bcl11b, Doc2a, Dnaja2, Bola2, Dcxr, Nt5e, Tmod1, Pld3, Slc18a2, Necab2, Ppp4r4, Cdk17,
Nptxr, Cacna2d3, Krit1, Hpca, Gria3, Cap2, Rgs14, Cplx2, Strn, Camkk1, Camkv, Gucy1a1, Slc30a3, Sema7a, Trim46, Vamp1, Lingo1, Dnajb1, Camk2b, Actn1, Prodh, Pdia6, C1ql3, Pdpk1, Tesc,
Rem2, Mlf2, Myh11, Adcy5, Kcnip2, Ppp3r1, Rgs8, Tiam2, Lingo3, Bcr, Pars2, Pde10a, Ppp2r2a, Gpm6b, Them6, Sgtb, Rab3c, Ppp1r1b, Ttc19, Agfg2, Rin1, Th, Sgta, Ntrk3, Fhit,
Nlrx1, Rasgrp2, Sez6, Ppp3ca, Inpp5j, Syt12, Ncdn, Pitpnc1, Vat1l, Wfs1, Rgs7bp, Baiap2, Nucb2, Cdkl5, Ablim2, Tpd52l1, Dgki, Smpd3, Cyld, Sorbs1, Cnksr2, Clu, Sipa1l3, Phactr1, Mast3,
Osbpl8, Spata2l, Stoml2, St8sia3, Cryab, Drd1, Ppp1r16b, Shroom2, Ache, Lmo7, Naxd, Pgam2, Icam5, Lrrc7, Synpo, Ttyh1, Nanp, Srm, Ccdc25, Picalm, Cacna1e, Ngef, Ppp1r1a, Lpcat4, Pitpnm3,
Gabra4, Pde1b, Sacs, Npl, Pde1c
